Organism: Homo sapiens
Source: Harmonizome dataset Tahoe Therapeutics Tahoe 100M Perturbation Atlas
Set type: drug perturbation
Association: gene-drug perturbation associations by differential expression of gene following drug perturbation
Measurement: gene expression by RNA-seq

Increased expression (100):
- LMO7 (LIM domain 7)
- EZR (ezrin)
- TPT1 (tumor protein, translationally-controlled 1)
- SPTBN1 (spectrin beta, non-erythrocytic 1)
- EMP1 (epithelial membrane protein 1)
- RBM39 (RNA binding motif protein 39)
- RPS6 (ribosomal protein S6)
- ANXA1 (annexin A1)
- ASPH (aspartate beta-hydroxylase)
- DOCK5 (dedicator of cytokinesis 5)
- DSPP (dentin sialophosphoprotein)
- PLEC (plectin)
- FGFR2 (fibroblast growth factor receptor 2)
- SMAD3 (SMAD family member 3)
- AKAP13 (A-kinase anchoring protein 13)
- CEACAM6 (CEA cell adhesion molecule 6)
- PTMA (prothymosin alpha)
- MYH9 (myosin heavy chain 9)
- HSPA5 (heat shock protein family A (Hsp70) member 5)
- RPL35A (ribosomal protein L35a)
- ERRFI1 (ERBB receptor feedback inhibitor 1)
- ASAP2 (ArfGAP with SH3 domain, ankyrin repeat and PH domain 2)
- NDRG1 (N-myc downstream regulated 1)
- HNRNPA2B1 (heterogeneous nuclear ribonucleoprotein A2/B1)
- KLF5 (KLF transcription factor 5)
- MYOF (myoferlin)
- DST (dystonin)
- SPTAN1 (spectrin alpha, non-erythrocytic 1)
- AREG (amphiregulin)
- HSP90AA1 (heat shock protein 90 alpha family class A member 1)
- PPP1R15A (protein phosphatase 1 regulatory subunit 15A)
- MACF1 (microtubule actin crosslinking factor 1)
- CALM2 (calmodulin 2)
- RPS8 (ribosomal protein S8)
- YWHAG (tyrosine 3-monooxygenase/tryptophan 5-monooxygenase activation protein gamma)
- MBNL2 (muscleblind like splicing regulator 2)
- GULP1 (GULP PTB domain containing engulfment adaptor 1)
- AHNAK (AHNAK nucleoprotein)
- OGA (O-GlcNAcase)
- MPRIP (myosin phosphatase Rho interacting protein)
- BAIAP2L1 (BAR/IMD domain containing adaptor protein 2 like 1)
- SEPTIN9 (septin 9)
- LMNA (lamin A/C)
- EFNA5 (ephrin A5)
- ZSWIM6 (zinc finger SWIM-type containing 6)
- FRMD5 (FERM domain containing 5)
- ARHGAP29 (Rho GTPase activating protein 29)
- CYP3A5 (cytochrome P450 family 3 subfamily A member 5)
- ESYT2 (extended synaptotagmin 2)
- RPL26 (ribosomal protein L26)
- EXT1 (exostosin glycosyltransferase 1)
- SOX4 (SRY-box transcription factor 4)
- ITGA2 (integrin subunit alpha 2)
- PSD3 (pleckstrin and Sec7 domain containing 3)
- KDM3A (lysine demethylase 3A)
- ETS1 (ETS proto-oncogene 1, transcription factor)
- PARP4 (poly(ADP-ribose) polymerase family member 4)
- LAMB3 (laminin subunit beta 3)
- TM4SF1 (transmembrane 4 L six family member 1)
- PRELID2 (PRELI domain containing 2)
- EIF1 (eukaryotic translation initiation factor 1)
- EEPD1 (endonuclease/exonuclease/phosphatase family domain containing 1)
- AKAP9 (A-kinase anchoring protein 9)
- SQSTM1 (sequestosome 1)
- HNRNPA1 (heterogeneous nuclear ribonucleoprotein A1)
- EIF4H (eukaryotic translation initiation factor 4H)
- LUC7L3 (LUC7 like 3 pre-mRNA splicing factor)
- TEAD1 (TEA domain transcription factor 1)
- CRIM1 (cysteine rich transmembrane BMP regulator 1)
- RPS19 (ribosomal protein S19)
- RPL37A (ribosomal protein L37a)
- LCN2 (lipocalin 2)
- EGFR (epidermal growth factor receptor)
- CTNND1 (catenin delta 1)
- FTL (ferritin light chain)
- USP53 (ubiquitin specific peptidase 53)
- RPL23 (ribosomal protein L23)
- NCEH1 (neutral cholesterol ester hydrolase 1)
- NEDD4L (NEDD4 like E3 ubiquitin protein ligase)
- TXNRD1 (thioredoxin reductase 1)
- HMGB2 (high mobility group box 2)
- JMJD1C (jumonji domain containing 1C)
- SNX9 (sorting nexin 9)
- RASEF (RAS and EF-hand domain containing)
- EPS8 (EGFR pathway substrate 8, signaling adaptor)
- HLA-A (major histocompatibility complex, class I, A)
- AKAP12 (A-kinase anchoring protein 12)
- PPL (periplakin)
- RPS29 (ribosomal protein S29)
- SPAG9 (sperm associated antigen 9)
- TRIO (trio Rho guanine nucleotide exchange factor)
- SMURF1 (SMAD specific E3 ubiquitin protein ligase 1)
- LURAP1L (leucine rich adaptor protein 1 like)
- FNIP1 (folliculin interacting protein 1)
- WSB1 (WD repeat and SOCS box containing 1)
- HKDC1 (hexokinase domain containing 1)
- ZBTB20 (zinc finger and BTB domain containing 20)
- HMGN2 (high mobility group nucleosomal binding domain 2)
- ALCAM (activated leukocyte cell adhesion molecule)
- TMC5 (transmembrane channel like 5)

Decreased expression (100):
NPSR1 GMDS PDIA3 GAPDH HSD17B12 P4HB POTEF MUC17 CEACAM5 CDK6 HMGCS1 CD46 TNIK SCD MAML2 SAMD12 ANXA2 TMEM123 INSIG1 LOC112694756 GPRC5A PPDPF CEMIP ACACA S100A6
GPX2 LYZ C6orf132 SLC2A1 LPP YAP1 TRPS1 ZCCHC7 PRSS3 HMGA1 PABPC1 SLC6A14 WARS1 RUNX1 TCF12 FAT1 SLC7A11 STAT1 MCU FASN RAB7A PHLDA1 PDIA6 PLSCR1 MTHFD2
SULF2 IARS1 CCNL1 PKM ABHD2 SH3RF1 ARHGAP6 CNOT1 B2M TMBIM6 VEGFA APOL6 EHBP1 SPINT2 TAPBP ACSS2 FTH1 MECOM CAMKMT GFPT1 ETNK1 CLDN7 IRF1 EGR1 UGGT2
MSMO1 TNRC18 MUC1 DLG1 PARP14 EPSTI1 ZFP36L2 DSTN ARHGAP32 ZC3HAV1 AVL9 TTYH3 TPM4 PKP4 MX1 CTSE HYOU1 TFRC ARL6IP1 ATF7IP2 WWC1 DPY19L1 XKR6 LDHA SYNE2

Gene set: Sulfisoxazole_KATO III
Sulfisoxazole perturbation in KATO III cell line (Tahoe Therapeutics)
